# Pyrvinium

Organism: Homo sapiens
Source: Enrichr library LINCS L1000 Chem Pert Consensus Sigs
Set type: genes differentially expressed after treatment with a drug or compound
Resource: https://maayanlab.cloud/sigcom-lincs/#/Download

Up-regulated or higher (245):
ABAT, ABCC3, ADO, AKR1C3, ANK3, ANKRD10, ANXA1, ANXA3, AOC1, AP2A2, APLP2, AQP1, AREG, ARHGEF2, ASNS, ASS1, ATF3, ATF4, ATP1A2, AZU1, B4GALT5, BASP1, BHLHE41, BMP7, BSG,
BTG1, C5AR1, CADM1, CAMK2N1, CAMP, CCDC92, CCL4, CD52, CD55, CDH17, CDK6, CDKN1A, CEACAM1, CEACAM5, CEACAM6, CEACAM8, CEBPG, CERS2, CHAC1, CHI3L1, CHIC2, CHST15, CLC, CLIC5, COL9A2,
COLEC12, CPA3, CPE, CRISPLD2, CST3, CTSG, CTSL, CX3CL1, CXCL8, CYP1B1, DACH1, DCN, DDIT3, DDIT4, DEFA4, DHCR24, DRAM1, DSP, DUSP4, ECM1, EFNA1, EGFL6, EIF1AY, ELF3, ELN,
EPHX1, EPS8L2, F13A1, F3, FABP7, FAM107A, FBN2, FBXW4, FEZ1, FTH1, G0S2, GABARAPL1, GADD45A, GADD45B, GCNT3, GNA11, GNAS, GOLM1, GPC3, GPM6B, GPRC5A, GPX3, GRAMD2B, GSTM3, GSTP1,
GUSB, HEPH, HERPUD1, HMOX1, HSPA2, IER5, IFITM1, IFRD2, IL13RA2, IL32, IL6, INAVA, INHBB, INSR, IRS2, ISG20, ISLR, ITGAM, ITGB4, ITPKB, JAM2, JOSD1, KDM5D, KLF5, KLHDC2,
KRT18, KRT23, KRT7, LAMB3, LAMC2, LARP6, LGALS3, LIMK2, LTF, MALL, MAP1LC3B, MAP2K2, MAP7, MAPKAPK5, MEP1A, MFAP5, MGAM, MGLL, MNT, MOXD1, MS4A4A, MSLN, MTHFD2, MTMR11, MUC13,
MVP, MXI1, MYO5C, NACC2, NAV2, NBPF10, NEBL, NFKBIA, NRCAM, NUPR1, OLFM4, OPN3, OPTN, OXTR, PBLD, PCDH9, PEG3, PELI1, PER1, PGD, PHGDH, PLAAT3, PLLP, PMAIP1, PNMA2,
PNOC, PON2, PSAP, PSEN1, PTN, PTP4A3, PTPRD, PTX3, RBM34, RETSAT, RNF103, RPS4Y1, S100A10, S100P, SAT1, SC5D, SCRG1, SDC4, SELENOP, SH3GLB2, SIK1, SLC12A7, SLC26A3, SLC2A5, SLC39A4,
SLC3A2, SLC67A1, SLC6A14, SLC7A11, SLC7A5, SLC7A8, SOD2, SORT1, SOS2, SOX9, SPATA20, SPINK1, SPINT1, SPINT2, SPOCK2, SPRY1, SPRY2, SQSTM1, STC2, SYNM, TAP1, TMPRSS2, TMPRSS4, TNFAIP2, TNFAIP6,
TNFRSF10B, TP53I3, TPD52, TPP1, TRIB3, TRIM29, TRIP6, TSC22D3, TSPAN8, TST, TUBB2B, UCHL1, UPP1, VGLL4, VILL, WDR45, WDTC1, WIPI1, YPEL5, ZNF423

Down-regulated or lower (246):
ABHD10, ACSL4, ADA, ADAM19, ADGRE1, AKAP12, AKAP7, ALCAM, APMAP, AR, ARHGDIB, ARL3, ARL6IP1, ARMCX2, ASF1B, ASPM, ATAD2, ATP6V1D, AURKA, BCHE, BHMT, BIRC5, BMP4, BRIP1, BUB1,
C3, CALD1, CAV1, CAV2, CCN1, CCNA2, CCNF, CCR2, CD200, CD48, CD8A, CD96, CDC25A, CDC27, CDC6, CDC7, CDCA3, CDCA8, CENPE, CENPF, CENPI, CENPN, CENPX, CEP55, CEP57,
CETP, CIT, CNPY3, COL6A3, COPS7A, CPOX, CSK, CTSC, CXCL12, DARS2, DBF4, DEGS1, DEPDC1, DLD, DLGAP5, DNAJC9, DOCK10, DSCC1, DTL, E2F2, E2F8, ECI2, ECT2, EDRF1, EML4,
EMP2, EPHB2, ERCC6L, ESPL1, ESR1, EXO1, F12, FABP6, FAM3C, FANCG, FANCI, FASN, FCER1A, GCLM, GINS2, GNAI3, GPNMB, GRB14, GTPBP8, GTSE1, GZMK, HELLS, HJURP, HLF, HMGB2,
HMMR, HOXC10, HOXC6, HPRT1, HS3ST1, HSPA1A, HSPA8, ITGAE, ITGB3BP, JARID2, JMJD6, KCNJ15, KIF11, KIF14, KIF15, KIF18A, KIF18B, KIF20A, KIF20B, KIF23, KIF2C, KIF4A, KLRK1, KMO, KPNA2,
KRT1, KRT10, KRT2, LAMP5, LMNB1, LPAR6, LPXN, LSM2, MAD2L1, MAGEA12, MAGEA3, MAGEA6, MCAM, MCM10, MDFIC, MELK, MICA, MKI67, MMP9, MT1E, MYBL1, NAT1, NAV3, NCAPG, NCAPG2,
NCAPH, NDC80, NDUFAB1, NEIL3, NEK2, NELL2, NKG7, NOL11, NPY1R, NREP, NUP153, NUP85, NUSAP1, NVL, OGFOD3, ORC6, PALMD, PARP2, PBK, PCLAF, PECR, PIMREG, PLCB1, PLK1, POLD1,
POLE2, POLG2, POLR1E, POLR3B, POLR3G, PPBP, PPP3CB, PRC1, PRDX3, PRIM1, PRIM2, PTTG1, PWP1, RAB38, RAD54B, RELN, RFC3, RFC5, RNF128, RPA1, RRM2, RRS1, S100A8, SAMHD1, SCN3A,
SDHAF3, SELENOW, SF3B5, SHCBP1, SIVA1, SKA1, SLC3A1, SMS, SMURF2, SNAP25, SNRNP25, SNX10, SORD, SPAG5, SPC25, SPDL1, STEAP1B, STIL, STMN1, SYT1, TBC1D4, TBL1XR1, TBXA2R, TDP1, TESK1,
THBS1, TK1, TMEM14A, TMEM14B, TMPO, TNC, TNFSF10, TOP2A, TPX2, TROAP, TSPAN13, TTK, TUBB, TUBB6, UBQLN2, UBR7, UQCRC2, VDAC3, VRK1, ZNF586, ZWILCH
